Screen: Cell-essential genes (NRASG12V isoform) in HEK-HT, NRASG12V isoform
Species: Homo sapiens
Database: BioGRID ORCS
Description: A focused RAS Interactome library targeting 476 genes was generated. Any gene with a log2 fold change < -0.5 and a p-value < 0.05 with an FDR < 0.01 was considered to be a negatively enriched or depleted gene hit, whereas any gene with a log2 fold change > 0.5 and a p-value < 0.05 with an FDR < 0.01 was considered to be a positively enriched gene hit. The HEK-HT cells are expressing an oncogenic version of one RAS isoform. This HRAS screen involved HEK-HT cells with the NRASG12V isoform.
Cells: HEK-HT (Embryonic Kidney Cell Line)
Setup: Timecourse, 21 Days, NRASG12V isoform
Phenotype: cell proliferation
Library: RAS Interactome (Adhikari, 2018) (CRISPRn, knockout, Cas9)
Format: Pool, positive and negative selection
Genes scored: 476
Analysis: EdgeR
Hit criterion: Score.1 (Log2) < -0.5 AND Score.2 (p-Value) < 0.05 AND Score.3 (FDR) < 0.01 OR Score.1 (Log2) > 0.5 AND Score.2 (p-Value) < 0.05 AND Score.3 (FDR) < 0.01
Study: Adhikari H (2018), PMID 30194290

Hits (126):
- EFR3A (EFR3 homolog A): Log2 -1.9
- SNAP47 (synaptosome associated protein 47): Log2 -1.83
- IL6ST (interleukin 6 cytokine family signal transducer): Log2 -1.68
- RFT1 (RFT1 glycolipid translocator homolog): Log2 -1.65
- PRXL2A (peroxiredoxin like 2A): Log2 -1.44
- TMED8 (transmembrane p24 trafficking protein family member 8): Log2 -1.39
- SLC6A15 (solute carrier family 6 member 15): Log2 -1.35
- CHMP6 (charged multivesicular body protein 6): Log2 -1.33
- RAB10 (RAB10, member RAS oncogene family): Log2 -1.32
- VMA12 (vacuolar ATPase assembly factor VMA12): Log2 -1.28
- PositiveControl: Log2 -1.27
- RAP2C (RAP2C, member of RAS oncogene family): Log2 -1.21
- EGFR (epidermal growth factor receptor): Log2 -1.04
- ATG2B (autophagy related 2B): Log2 -0.999
- SCD (stearoyl-CoA desaturase): Log2 -0.987
- PPIH (peptidylprolyl isomerase H): Log2 -0.967
- MEAK7 (MTOR associated protein MEAK7): Log2 -0.926
- GNAS (GNAS complex locus): Log2 -0.896
- TUB (TUB bipartite transcription factor): Log2 -0.886
- TOR1AIP2 (torsin 1A interacting protein 2): Log2 -0.871
- MBTPS1 (membrane bound transcription factor peptidase, site 1): Log2 -0.841
- NF2 (NF2, moesin-ezrin-radixin like (MERLIN) tumor suppressor): Log2 -0.824
- FBXO5 (F-box protein 5): Log2 -0.818
- WDR6 (WD repeat domain 6): Log2 -0.804
- STXBP3 (syntaxin binding protein 3): Log2 -0.794
- TGM1 (transglutaminase 1): Log2 -0.757
- LPCAT1 (lysophosphatidylcholine acyltransferase 1): Log2 -0.735
- GEN1 (GEN1 structure-specific endonuclease): Log2 -0.732
- DCUN1D3 (defective in cullin neddylation 1 domain containing 3): Log2 -0.728
- FAM91A1 (family with sequence similarity 91 member A1): Log2 -0.715
- SPECC1 (sperm antigen with calponin homology and coiled-coil domains 1): Log2 -0.713
- ITGB1 (integrin subunit beta 1): Log2 -0.687
- SLC7A1 (solute carrier family 7 member 1): Log2 -0.675
- PLEKHA5 (pleckstrin homology domain containing A5): Log2 -0.662
- UACA (uveal autoantigen with coiled-coil domains and ankyrin repeats): Log2 -0.64
- LLGL1 (LLGL scribble cell polarity complex component 1): Log2 -0.635
- EIF2S3 (eukaryotic translation initiation factor 2 subunit gamma): Log2 -0.626
- VAMP2 (vesicle associated membrane protein 2): Log2 -0.624
- PREB (prolactin regulatory element binding): Log2 -0.601
- RSPRY1 (ring finger and SPRY domain containing 1): Log2 -0.588
- RAP1GDS1 (Rap1 GTPase-GDP dissociation stimulator 1): Log2 -0.571
- SELENOS (selenoprotein S): Log2 -0.565
- PGRMC2 (progesterone receptor membrane component 2): Log2 -0.563
- MDH2 (malate dehydrogenase 2): Log2 -0.556
- FTSJ1 (FtsJ RNA 2'-O-methyltransferase 1): Log2 -0.55
- EMC7 (ER membrane protein complex subunit 7): Log2 -0.544
- SLC20A1 (solute carrier family 20 member 1): Log2 -0.539
- KIRREL1 (kirre like nephrin family adhesion molecule 1): Log2 -0.533
- CDK5 (cyclin dependent kinase 5): Log2 -0.516
- TACC1 (transforming acidic coiled-coil containing protein 1): Log2 -0.515
- TPD52L2 (TPD52 like 2): Log2 0.502
- ABCE1 (ATP binding cassette subfamily E member 1): Log2 0.506
- TOR1AIP1 (torsin 1A interacting protein 1): Log2 0.508
- SEC23IP (SEC23 interacting protein): Log2 0.509
- EFNB3 (ephrin B3): Log2 0.51
- NHSL3 (NHS like 3): Log2 0.518
- SIRPA (signal regulatory protein alpha): Log2 0.519
- RHBDD2 (rhomboid domain containing 2): Log2 0.528
- BLZF1 (basic leucine zipper nuclear factor 1): Log2 0.53
- NEK6 (NIMA related kinase 6): Log2 0.537
- CTNNA1 (catenin alpha 1): Log2 0.538
- RABL3 (RAB, member of RAS oncogene family like 3): Log2 0.54
- HM13 (histocompatibility minor 13): Log2 0.547
- SEMA4D (semaphorin 4D): Log2 0.552
- PSEN1 (presenilin 1): Log2 0.555
- NF1 (neurofibromin 1): Log2 0.555
- CAMLG (calcium modulating ligand): Log2 0.558
- UBE2J1 (ubiquitin conjugating enzyme E2 J1): Log2 0.565
- ITGA6 (integrin subunit alpha 6): Log2 0.57
- SLC7A11 (solute carrier family 7 member 11): Log2 0.581
- DRG1 (developmentally regulated GTP binding protein 1): Log2 0.583
- CSNK1G3 (casein kinase 1 gamma 3): Log2 0.583
- RAB21 (RAB21, member RAS oncogene family): Log2 0.587
- EFCAB5 (EF-hand calcium binding domain 5): Log2 0.597
- ROBO1 (roundabout guidance receptor 1): Log2 0.601
- TMPO (thymopoietin): Log2 0.602
- MAP4K3 (mitogen-activated protein kinase kinase kinase kinase 3): Log2 0.603
- TMX4 (thioredoxin related transmembrane protein 4): Log2 0.606
- PLCB1 (phospholipase C beta 1): Log2 0.609
- STX7 (syntaxin 7): Log2 0.611
- BMPR2 (bone morphogenetic protein receptor type 2): Log2 0.614
- STEAP1 (STEAP family member 1): Log2 0.614
- HSDL2 (hydroxysteroid dehydrogenase like 2): Log2 0.618
- LRIF1 (ligand dependent nuclear receptor interacting factor 1): Log2 0.622
- EPB41L5 (erythrocyte membrane protein band 4.1 like 5): Log2 0.623
- PTK7 (protein tyrosine kinase 7 (inactive)): Log2 0.624
- CPNE8 (copine 8): Log2 0.651
- CKAP4 (cytoskeleton associated protein 4): Log2 0.66
- AAAS (aladin WD repeat nucleoporin): Log2 0.667
- ATP7A (ATPase copper transporting alpha): Log2 0.668
- SENP1 (SUMO specific peptidase 1): Log2 0.675
- MYO1B (myosin IB): Log2 0.676
- STX10 (syntaxin 10): Log2 0.683
- MARVELD2 (MARVEL domain containing 2): Log2 0.684
- CNP (2',3'-cyclic nucleotide 3' phosphodiesterase): Log2 0.691
- ATP2B4 (ATPase plasma membrane Ca2+ transporting 4): Log2 0.694
- DEPDC1B (DEP domain containing 1B): Log2 0.697
- CCDC47 (coiled-coil domain containing 47): Log2 0.713
- CCN5 (cellular communication network factor 5): Log2 0.73
- NDUFAF2 (NADH:ubiquinone oxidoreductase complex assembly factor 2): Log2 0.735
- HMOX1 (heme oxygenase 1): Log2 0.735
- SLC30A7 (solute carrier family 30 member 7): Log2 0.737
- DHFR (dihydrofolate reductase): Log2 0.74
- LMNB1 (lamin B1): Log2 0.758
- TFRC (transferrin receptor): Log2 0.787
- DSG2 (desmoglein 2): Log2 0.793
- ABHD12 (abhydrolase domain containing 12, lysophospholipase): Log2 0.801
- STIM1 (stromal interaction molecule 1): Log2 0.834
- TMEM109 (transmembrane protein 109): Log2 0.834
- SCARB1 (scavenger receptor class B member 1): Log2 0.839
- SLC5A3 (solute carrier family 5 member 3): Log2 0.845
- STX6 (syntaxin 6): Log2 0.861
- LZTR1 (leucine zipper like post translational regulator 1): Log2 0.895
- IGF2R (insulin like growth factor 2 receptor): Log2 0.904
- SLC30A1 (solute carrier family 30 member 1): Log2 0.917
- SNAP23 (synaptosome associated protein 23): Log2 0.921
- PPIA (peptidylprolyl isomerase A): Log2 0.942
- ARL6IP5 (ARF like GTPase 6 interacting protein 5): Log2 0.944
- PIP4P1 (phosphatidylinositol-4,5-bisphosphate 4-phosphatase 1): Log2 1.06
- DNM1L (dynamin 1L): Log2 1.19
- ARC (activity regulated cytoskeleton associated protein): Log2 1.23
- ANKRD13C (ankyrin repeat domain 13C): Log2 1.25
- ACSL4 (acyl-CoA synthetase long chain family member 4): Log2 1.26
- BCL2L13 (BCL2 like 13): Log2 1.28
- TULP3 (TUB like protein 3): Log2 1.42
- CHMP7 (charged multivesicular body protein 7): Log2 1.45
